# MCF7 BELINOSTAT 1ΜM 24H

Organism: Homo sapiens
Source: Enrichr library Sciplex Drug Perturbation Signatures 2025
Set type: genes differentially expressed after treatment with a drug or compound
Resource: https://jaspar.elixir.no/

Up-regulated or higher (500):
TGIF1 CLU SEC24A PLK2 ATP6V0E1 UBA52 WDR26 MPP2 SACK1B TMTC3 TANC2 CNNM4 HM13 RPL8 FBXW7 HERC4 ATP6V1D ZNF821 NR6A1 RIOK3 KDM5B ARID5B UPK2 UBE3C CDC50A
PLCB1 TRAPPC1 SFTPA2 NCEH1 CKS2 CTTNBP2NL FOXK2 RTN3 SLC17A5 ARL6IP5 ACSF2 TRERF1 CRIM1 EMC3 PACS1 SNX29 TBL1XR1 EFNA5 RIC1 ADGRG6 AK3 CCDC57 TXNRD1 MLLT3 UBXN1
AMIGO2 PTGR1 KYNU GTF2IRD1 SREBF1 SYAP1 KIF13B UBE3D ATP6AP1 TMEM38A RNFT2 SYNJ2BP OSBPL10 RPS6KB1 UBE4A CCDC6 YPEL2 PRKCSH MITF SLC38A9 NEBL MED12L SEPHS2 SLC38A2 TUBD1
SNF8 RNASEK ADGRV1 TPD52 AREG S100A10 RBM47 PHKB RPL36AL CD24 SKIC8 DSTN ARID2 PSMD6 MARK3 RNF24 RNF149 ADGRE5 GART RPL35A RPS5 MXI1 MAP2K3 NME7 PITPNA
PPP2R2A PHF21A PABPC1 MYCBP2 AUTS2 CDH18 GNAI2 SAMD4B SLC31A1 MAN1A1 F11R SBNO1 INAFM1 TXNIP LMNA PGCKA1 PIAS1 CACUL1 VMP1 BLVRB ARF4 ITSN1 HSPA1A PBXIP1 THRB
NSMCE2 SPTSSB KIF2A SCPEP1 ULK4 UBE2H TBC1D9 MVP PBX1 TAOK3 HS6ST1 AFF1 ARL6IP6 DPM1 MEGF9 RAD9A LGALS1 SSH2 LIMA1 RERE G3BP1 MAL2 AGR2 VKORC1 NUDT5
RHPN2 BCORL1 ANP32A SLC6A14 PRDX2 CNNM2 GPRC5A NAV1 RIMS2 NBEA TACSTD2 RNF13 ATP6V1A SLC25A25 FNDC3B VGF DYNLL2 SEMA3F MAST4 CLTC SRPK2 MICU1 ATP5F1D MAP3K5 CLDN7
ERBB4 ATP13A1 RPS16 PHTF2 SHROOM3 PLEKHB2 ZNF155 B2M GPHN LOC112694756 GAPVD1 CALM1 UBL3 CCDC148 PPM1H LRBA RDX UCP2 ERC2 PSME4 PDLIM5 UGDH KMT2E VPS13B MINK1
GNS CTSB PAPSS2 SQSTM1 TLE1 AKR1A1 PPM1G GDF11 ACSL3 KRT19 SLC12A2 HMCN1 DHX34 IKZF2 FRYL PLD3 RORA ANKRD50 TUBA1A RAB9A HCFC1R1 FBXO36 UBL4A GAB2 TNFRSF11B
SCD H2BC8 CALCOCO1 MYL6 FOXN3 SLC2A6 TRIM2 TTLL10 LRRC28 ZNHIT1 RAB29 MYH14 ZNFX1 ARMH1 TFDP2 SERINC5 BCAS4 FLNA ADIPOR2 EGFL7 JAZF1 CTSA KIAA0513 ROBO1 GLRX3
MLXIP TOGARAM1 MYO6 TMEM135 GPAA1 BSG SPATA17 WASL KIF5C NQO1 ADAMTS17 PIP4K2A ATP6V1E1 PCDH7 LURAP1L PRDX5 IGF1R RALGAPA2 TSC22D2 RNF43 ADAM15 TEX14 ELF3 COL4A6 DKK1
CEP290 ABCA12 CRYBG1 SIAH2 ERC1 CDKAL1 UQCRH MEIS1 NCOA3 FILIP1L LMAN2 NECAB1 ZBTB46 ROCK1 TXNDC16 SYDE2 PLIN4 ZFC3H1 CTNND2 DSCAM NFKBIZ TSEN54 TACC1 TMTC2 PTPN13
NT5C2 TEAD1 PPM1K SKP1 VAV3 PICALM ITGAV PTPRK MARCHF9 FUT8 DOCK4 GATAD1 SGMS1 GLCCI1 HYCC2 SERINC1 RSU1 TLE3 PAWR PPP3CA NCAM2 SYNPO2 HMGCR HPS5 ADISSP
P4HB GSK3B KRT18 SLC38A1 OTUD7B CDC14A DNAJC1 BASP1 GOLGA3 ABCC1 EIF2AK3 MYO9B OSBPL2 TGFB2 BCAM RPL28 ZNF789 SND1 TOR1AIP2 PIP5K1A RHOC ATOX1 HIF1A GRN MAP1LC3B
TRAFD1 ALDOC CHORDC1 ARHGAP12 TTC28 TYW1B ZMYND8 ARPP19 LRRC1 DHRS2 LGALS3 PRSS8 WDR44 BBX MYL12B MACO1 STAT2 TRAK2 RAD51B LRSAM1 KLHL5 MUSK AP2A1 RANBP10 SEC24D
SPTBN1 SPINT1 PARD6B BRWD3 CGN TP53INP1 MNAT1 CLEC3A CCSER2 APMAP P4HA1 ZSWIM6 PRKD2 TM7SF2 INSIG1 PRDX1 GUK1 RUNX1 ARHGEF12 SCAMP2 BBS9 DOP1A KRT8 METAP2 RPL27
TIMP2 ZER1 GIPC1 CALN1 MTUS1 ACTG1 LDAH SORT1 TRIM37 DIP2B CUTA PKM ARHGAP5 SSBP2 JPT1 GRB2 UBA6 KLHL28 EVI5 GLO1 CSRP1 FERMT2 RNF10 PMEL PSME1
BAMBI SLC19A2 DLGAP3 ZNRF1 FOXP1 DAAM1 PPM1E RAB7A TOM1L2 DCAF11 ZNF217 TMEM178B USP9X NAALADL2 FHIT EIF3H USP32 WDR89 DOP1B TPM3 SMYD3 ZBTB20 ENPP1 TSPAN15 CALR
IRS1 ATP6V0D1 MAX MYL12A AGTPBP1 PGRMC2 AAGAB PPM1D CLEC16A AGAP3 ATP6V1C1 PLEKHM3 WWP1 CPEB4 CCDC47 KIAA1217 AZIN1 LMTK3 SAMD8 ERG28 CASTOR2 CTNNBL1 DCTN1 PPM1L SYTL2
SLC6A4 PPIB USP53 RAB31 DPEP2 LAMP1 NVL TKT NPTN BFAR DBI SCAF11 RAB11FIP1 DTNA SBF2 BAZ2A AAK1 ATXN1 SAMD12 ZNF516 WARS1 APLP2 SLC9A1 TC2N RPS18

Down-regulated or lower (500):
ABHD2, ABL1, ABR, ACBD6, ACTR2, ACTR3, ADAMTS19, ADAR, ADCY1, ADNP, AGAP1, AGO2, AGO3, AHNAK, AK1, AKAP10, ALCAM, ALG8, ALMS1, AMZ1, ANAPC5, ANKRD11, ANKRD17, ANLN, ANP32B,
AP3B1, APPBP2, APRT, ARB2A, ARFGEF1, ARFGEF2, ARHGAP10, ARID1B, ARIH1, ARL15, ARSD, ARSG, ARTN, ASAP1, ASH1L, ASPM, ATAD2, ATAD2B, ATG7, ATP2A2, ATP9A, ATRX, ATXN7, ATXN7L1, BAZ1A,
BAZ1B, BAZ2B, BCAR3, BCAS1, BCL2, BCLAF1, BIRC6, BMP7, BMPR2, BPTF, BRCA1, BRCA2, BRD4, BRI3BP, BRIP1, BTBD7, BTBD9, CACNG4, CADM1, CAMSAP2, CBX5, CCDC170, CCND1, CCSER1, CD63,
CDK13, CDK19, CDR2, CELSR1, CELSR2, CENPE, CENPF, CENPP, CEP350, CHD6, CLDN3, CLSTN1, CMIP, CNKSR3, CNOT10, COA1, COMMD10, COP1, CPA6, CREB1, CREBBP, CSDE1, CSE1L, CTNNB1, CTSD,
CUX1, CXXC5, CYBA, CYP20A1, DCAF7, DDX17, DDX6, DGKH, DIAPH1, DIDO1, DIP2A, DIP2C, DLG1, DLG5, DNAJB6, DNAJC22, DNM2, DOCK1, DPH6, DSPP, ECE1, ECPAS, EHBP1, EIF2AK2, EIF3A,
EIF3B, EIF4B, EIF4G1, EIF5AL1, ELAPOR1, ELP2, EMCN, EMP2, ENO1, ENOSF1, ENOX2, ENTREP1, EPC1, EPC2, EPHA4, EPS15L1, ERBB3, ERBIN, ESR1, EVL, EXOC4, EXOC6, FAF1, FAM168B, FANCA,
FANCC, FANCD2, FANCI, FBP1, FBXL17, FGF12, FKBP4, FLNB, FMN1, FOXO3, FUS, GABPB2, GAPDH, GATA3, GFRA1, GLE1, GNA14, GNAS, GNGT1, GOLGA4, GOLGB1, GREB1, GREB1L, GSE1, GTF2I,
HACD2, HCFC1, HDGF, HDGFL3, HEATR5B, HEATR6, HECTD1, HLCS, HNRNPA2B1, HS3ST3A1, HS6ST3, HSF1, HSP90AA1, HSPB1, IFI27, IFI6, ILF3, IMMP2L, INO80, INO80D, INPP4B, INTS2, IPO9, IQANK1, IQGAP1,
ITGB4, ITGB5, ITSN2, JARID2, JMJD1C, KANSL1, KAT6B, KAZN, KDM3B, KHDRBS1, KMT2A, KMT5B, KPNB1, LARGE1, LARP1, LCOR, LDLR, LDLRAD3, LDLRAD4, LGALS12, LGALS3BP, LLGL2, LMBR1, LONRF2, LPCAT1,
LPP, LRCH3, LRIF1, LRMDA, LUC7L, LY6E, MACROD2, MALRD1, MAML3, MAP3K2, MAP3K20, MAP4, MAP4K3, MAPK1IP1L, MARCHF6, MBD5, MECP2, MED13, MED13L, MGMT, MICU2, MKI67, MON2, MRPL13, MSI2,
MTHFD1, MYO1D, MYO1E, MYO5A, MYO5C, MYOF, NAP1L1, NCKAP1, NCKAP5, NCOA2, NCOA6, NCOR1, NCOR2, NF1, NFIB, NHS, NHSL1, NIPAL2, NIPBL, NPAS3, NPNT, NRCAM, NRG3, NRIP1, NRP1,
NSD1, NSD2, NT5C3A, NTN1, NUCKS1, NUP160, OGA, OPA3, PAFAH1B1, PAN3, PARD3, PARD3B, PARN, PARP14, PATJ, PBRM1, PBX3, PCNT, PCNX1, PCSK6, PDE8A, PDIA6, PDS5A, PDXDC1, PDXK,
PFN1, PGR, PHACTR2, PIK3R1, PITPNC1, PKN2, PKP4, PLCB4, PLEC, PLXDC2, PLXNA4, PMEPA1, POGZ, POLR2A, POTEF, PPDPF, PPP1R13B, PPP4R3A, PPP6R3, PRC1, PRICKLE2, PRKAR1B, PRKDC, PRLR, PRPF40A,
PRRC2B, PSMD5, PSPC1, PTBP3, PTMA, PTPRA, PTPRF, PTPRG, PUM2, PUS7, QKI, RAB11FIP3, RAB22A, RABEP2, RABGAP1, RABGAP1L, RAD21, RAD51C, RANBP17, RBL1, RBM39, RBM4, RBMX, RC3H1, RCOR1,
REV3L, RFWD3, RFX7, RGS12, RGS6, RHOD, RNASE12, RNASE3, RPL12, RPL15, RPL27A, RPL30, RPL32, RPL37A, RPL6, RPLP0, RPRD2, RPS2, RPS29, RPS9, RPSA, RSF1, RUSC2, SCFD1, SCUBE2,
SDK1, SEMA3C, SENP6, SEPTIN9, SERBP1, SERPINA2, SERPINA3, SET, SETDB1, SETX, SF3B3, SFPQ, SH3BP5, SH3D19, SHANK2, SIDT1, SIPA1L1, SKA2, SKIL, SLC24A3, SLC25A2, SLC39A11, SLC39A6, SLC44A1, SLC4A7,
SLC7A1, SLC7A2, SLTM, SMARCA4, SMARCC1, SMIM44, SMURF2, SNX4, SON, SOS1, SPIDR, SPOP, SPPL2A, SQLE, SREBF2, SRRM2, SRSF4, ST6GALNAC2, STAG2, STRN3, STX8, STXBP5, SUCLG2, SULF2, SUMO2,
SUPT16H, SVIL, SYCP2, SYNE2, SYT1, TAF15, TAPBP, TASOR, TASOR2, TBC1D5, TCF25, TET2, TFF1, TFRC, THSD4, TIAM1, TJP1, TLK1, TLK2, TMBIM6, TMCC1, TMED3, TMEM131, TMEM150C, TMEM164,
TMEM245, TMPRSS4, TMSB4X, TNPO1, TNPO3, TNRC18, TOM1L1, TP53, TPM4, TPR, TPT1, TRAPPC9, TRIM33, TRIM44, TRIM56, TRIP11, TRIP12, TRPM7, TRPS1, TRRAP, TTC3, TUBA1B, TUBB, UBAP2, UBE2Z,
UBE4B, UBTF, UNK, USP34, VAPB, VAV2, VPS72, WDFY3, WNK1, XBP1, XIAP, XPO1, XPO4, YWHAE, YWHAZ, ZBTB1, ZDHHC20, ZFP64, ZMYM2, ZMYM4, ZMYND11, ZNF148, ZNF638, ZNF721, ZZZ3
